Organism: Homo sapiens
Source: Harmonizome dataset CMAP Signatures of Differentially Expressed Genes for Small Molecules
Set type: small molecule perturbation
Association: gene-small molecule associations by differential expression of gene following small molecule perturbation
Measurement: gene expression by microarray

Increased expression (100):
- ADCK2 (aarF domain containing kinase 2)
- AEN (apoptosis enhancing nuclease)
- ARC (activity regulated cytoskeleton associated protein)
- ARHGEF12 (Rho guanine nucleotide exchange factor 12)
- ARSD (arylsulfatase D)
- ASIC4 (acid sensing ion channel subunit family member 4)
- ATP11A (ATPase phospholipid transporting 11A)
- ATP8A2 (ATPase phospholipid transporting 8A2)
- CDH15 (cadherin 15)
- COL7A1 (collagen type VII alpha 1 chain)
- COPE (coat protein complex I subunit epsilon)
- CPZ (carboxypeptidase Z)
- CRABP1 (cellular retinoic acid binding protein 1)
- CROCC (ciliary rootlet coiled-coil, rootletin)
- CTDSPL (CTD small phosphatase like)
- CYP2A7 (cytochrome P450 family 2 subfamily A member 7)
- DGCR8 (DGCR8 microprocessor complex subunit)
- DHRS9 (dehydrogenase/reductase 9)
- DICER1 (dicer 1, ribonuclease III)
- DTNB (dystrobrevin beta)
- DTX2 (deltex E3 ubiquitin ligase 2)
- ENO3 (enolase 3)
- FAM234B (family with sequence similarity 234 member B)
- FBXO22 (F-box protein 22)
- FBXO31 (F-box protein 31)
- FGF4 (fibroblast growth factor 4)
- FHL3 (four and a half LIM domains 3)
- FUBP1 (far upstream element binding protein 1)
- GABBR2 (gamma-aminobutyric acid type B receptor subunit 2)
- GCNT3 (glucosaminyl (N-acetyl) transferase 3, mucin type)
- GFOD3P (Gfo/Idh/MocA-like oxidoreductase domain containing 3, pseudogene)
- GPR157 (G protein-coupled receptor 157)
- H3C6 (H3 clustered histone 6)
- HECW1 (HECT, C2 and WW domain containing E3 ubiquitin protein ligase 1)
- HPX (hemopexin)
- HSPG2 (heparan sulfate proteoglycan 2)
- IL1RAPL1 (interleukin 1 receptor accessory protein like 1)
- IL36G (interleukin 36 gamma)
- KCNS1 (potassium voltage-gated channel modifier subfamily S member 1)
- KDM8 (lysine demethylase 8 (putative))
- LBX1 (ladybird homeobox 1)
- LTB4R (leukotriene B4 receptor)
- MARK1 (microtubule affinity regulating kinase 1)
- MED25 (mediator complex subunit 25)
- MNMIP1 (manchette microtubule inner protein 1)
- MTCP1 (mature T cell proliferation 1)
- MTOR (mechanistic target of rapamycin kinase)
- NDRG4 (NDRG family member 4)
- NEK3 (NIMA related kinase 3)
- NEUROD6 (neuronal differentiation 6)
- NPC1 (NPC intracellular cholesterol transporter 1)
- NPEPL1 (aminopeptidase like 1)
- OBSCN (obscurin, cytoskeletal calmodulin and titin-interacting RhoGEF)
- OPRL1 (opioid related nociceptin receptor 1)
- OR10J1 (olfactory receptor family 10 subfamily J member 1)
- PBXIP1 (PBX homeobox interacting protein 1)
- PHOX2A (paired like homeobox 2A)
- PIDD1 (p53-induced death domain protein 1)
- PLA2G6 (phospholipase A2 group VI)
- PLCB2 (phospholipase C beta 2)
- PLD1 (phospholipase D1)
- PLK3 (polo like kinase 3)
- PML (PML nuclear body scaffold)
- POLM (DNA polymerase mu)
- PON1 (paraoxonase 1)
- PRKCA (protein kinase C alpha)
- PTAFR (platelet activating factor receptor)
- PTGDS (prostaglandin D2 synthase)
- RAB11FIP3 (RAB11 family interacting protein 3)
- RCHY1 (ring finger and CHY zinc finger domain containing 1)
- RIBC2 (RIB43A domain with coiled-coils 2)
- RPL7 (ribosomal protein L7)
- RUNX1T1 (RUNX1 partner transcriptional co-repressor 1)
- SAFB2 (scaffold attachment factor B2)
- SCUBE3 (signal peptide, CUB domain and EGF like domain containing 3)
- SLC17A9 (solute carrier family 17 member 9)
- SLC1A2 (solute carrier family 1 member 2)
- SLC3A1 (solute carrier family 3 member 1)
- SMARCA4 (SWI/SNF related BAF chromatin remodeling complex subunit ATPase 4)
- SMPD2 (sphingomyelin phosphodiesterase 2)
- ST3GAL4 (ST3 beta-galactoside alpha-2,3-sialyltransferase 4)
- SZT2 (SZT2 subunit of KICSTOR complex)
- TJP3 (tight junction protein 3)
- TM4SF4 (transmembrane 4 L six family member 4)
- TNPO2 (transportin 2)
- TP63 (tumor protein p63)
- TPP1 (tripeptidyl peptidase 1)
- TSPAN1 (tetraspanin 1)
- TUBA3C (tubulin alpha 3c)
- UCP1 (uncoupling protein 1)
- VDR (vitamin D receptor)
- WIZ (WIZ zinc finger)
- WWOX (WW domain containing oxidoreductase)
- XRCC3 (X-ray repair cross complementing 3)
- XYLB (xylulokinase)
- ZC3H7B (zinc finger CCCH-type containing 7B)
- ZNF154 (zinc finger protein 154)
- ZNF334 (zinc finger protein 334)
- ZNF536 (zinc finger protein 536)
- ZNF573 (zinc finger protein 573)

Decreased expression (97):
ABL2 ARHGEF38 ARRB2 ARSA ATAD5 ATAT1 ATG10 ATP8B2 AURKC BTF3P12 CCDC88C CD53 CDH7 CDK3 CDK6 CIDEB CISH CLEC2B CPPED1 CRMP1 DDX6 DNAJC3 DOK5 EEF2KMT ENTPD5
FAM222B FMO4 FMOD GABRA2 GPR21 GSTM5 GTF2A1 H1-3 H1-4 H2AC14 H4C3 H4C4 HOXC10 HOXC11 HOXC5 HOXC8 HSD17B1 IFI6 IL1R2 IL1RAPL2 KIRREL1 LAMC3 LDAF1 LMCD1 MCMBP
MDM4 MIS18BP1 MTA2 MX1 NFAT5 NKX3-2 OSTF1 PAQR5 PDE8B PDGFA PENK PGPEP1 PRF1 PRKAA2 PRR14L PRSS53 RAB3IL1 RASSF8 RFPL1S RNF126P1 RNF2 SAMSN1 SCG2 SERGEF SLC9A5
SMAD5 SMG1 SNORA21 SPTLC3 SSBP3 STRA6 SUV39H2 TAF13 TEAD1 TLN1 TNFSF12 TRAPPC14 TTN TUBA4B VN1R1 WNT10B WT1-AS WWC2 ZFHX3 ZNF219 ZNF480 ZNF862

Gene set: piperacillin-4320
